Organism: Homo sapiens
Source: Harmonizome dataset Tahoe Therapeutics Tahoe 100M Perturbation Atlas
Set type: drug perturbation
Association: gene-drug perturbation associations by differential expression of gene following drug perturbation
Measurement: gene expression by RNA-seq

Increased expression (100):
MUC6, FTH1, AREG, HSP90AB1, GPRC5A, MUC5AC, DDIT4, RPS12, KIF5B, MLEC, VEGFA, RPS3, SPTBN1, TXNIP, HSP90AA1, FTL, RPS2, SCD, LOC102724023, RPS7, LDHA, RPL17-C18orf32, NPM1, RPL13A, DSPP,
HSPD1, PTMA, MXI1, ENO1, EREG, EIF2S2, CTNNB1, ELF3, PNISR, BZW1, ANXA2, RPL26, CSDE1, NAP1L1, ITGA6, EZR, PRRC2C, ARL6IP1, KDELR1, S100P, EIF3A, TMF1, TAF1D, GDF15, HNRNPU,
YWHAZ, ANP32B, SRRM2, EEF2, SOX9, CSNK1A1, UBE2B, HMGB2, DNM2, TMED2, CD9, RPL37A, CHMP5, GCC2, ATP8B1, LIPH, PDIA3, RPL21, RPL18, NR4A2, DUSP4, BNIP3L, GPBP1, ABI1, B2M,
PPP1R12A, GNAI3, GADD45A, SRSF11, RACK1, FOS, CYP51A1, P4HA1, YWHAE, CEACAM5, NARS1, KTN1, KLF6, CLIP2, ZBTB7A, ST14, SET, ARGLU1, ISG15, IWS1, RNF145, PTP4A2, SOS1, RPL10A, PRAG1

Decreased expression (100):
- GAPDH (glyceraldehyde-3-phosphate dehydrogenase)
- HSPA5 (heat shock protein family A (Hsp70) member 5)
- HSP90B1 (heat shock protein 90 beta family member 1)
- NPSR1 (neuropeptide S receptor 1)
- AHNAK (AHNAK nucleoprotein)
- RPL35A (ribosomal protein L35a)
- GMDS (GDP-mannose 4,6-dehydratase)
- TMSB10 (thymosin beta 10)
- ACTG1 (actin gamma 1)
- CD55 (CD55 molecule (Cromer blood group))
- FAT1 (FAT atypical cadherin 1)
- GRIN2B (glutamate ionotropic receptor NMDA type subunit 2B)
- SLC12A2 (solute carrier family 12 member 2)
- ANTXR2 (ANTXR cell adhesion molecule 2)
- POTEF (POTE ankyrin domain family member F)
- TPT1 (tumor protein, translationally-controlled 1)
- PIGR (polymeric immunoglobulin receptor)
- PABPC1 (poly(A) binding protein cytoplasmic 1)
- GREB1L (GREB1 like retinoic acid receptor coactivator)
- GPHN (gephyrin)
- CALB1 (calbindin 1)
- RPL34 (ribosomal protein L34)
- AGAP1 (ArfGAP with GTPase domain, ankyrin repeat and PH domain 1)
- BCAT1 (branched chain amino acid transaminase 1)
- H1-0 (H1.0 linker histone)
- ATP5F1B (ATP synthase F1 subunit beta)
- UBC (ubiquitin C)
- S100A10 (S100 calcium binding protein A10)
- IARS1 (isoleucyl-tRNA synthetase 1)
- RAB3GAP1 (RAB3 GTPase activating protein catalytic subunit 1)
- DEK (DEK proto-oncogene)
- APBB2 (amyloid beta precursor protein binding family B member 2)
- EPS8 (EGFR pathway substrate 8, signaling adaptor)
- AGR2 (anterior gradient 2, protein disulphide isomerase family member)
- PHLDA1 (pleckstrin homology like domain family A member 1)
- CTNNA1 (catenin alpha 1)
- LMO7 (LIM domain 7)
- SAMD5 (sterile alpha motif domain containing 5)
- PGK1 (phosphoglycerate kinase 1)
- MSI2 (musashi RNA binding protein 2)
- SLC7A11 (solute carrier family 7 member 11)
- STT3B (STT3 oligosaccharyltransferase complex catalytic subunit B)
- PDIA4 (protein disulfide isomerase family A member 4)
- RPS24 (ribosomal protein S24)
- RPS23 (ribosomal protein S23)
- SLC35F3 (solute carrier family 35 member F3)
- ATP8A1 (ATPase phospholipid transporting 8A1)
- NALF1 (NALCN channel auxiliary factor 1)
- DDX5 (DEAD-box helicase 5)
- LOC112694756 (uncharaterized LOC112694756)
- KRT8 (keratin 8)
- DDX17 (DEAD-box helicase 17)
- ACTN4 (actinin alpha 4)
- NCOR1 (nuclear receptor corepressor 1)
- EXT1 (exostosin glycosyltransferase 1)
- RPS11 (ribosomal protein S11)
- CADPS (calcium dependent secretion activator)
- MGAT5 (alpha-1,6-mannosylglycoprotein 6-beta-N-acetylglucosaminyltransferase)
- ANKRD10 (ankyrin repeat domain 10)
- FHIT (fragile histidine triad diadenosine triphosphatase)
- GRB10 (growth factor receptor bound protein 10)
- MBNL2 (muscleblind like splicing regulator 2)
- ATP2A2 (ATPase sarcoplasmic/endoplasmic reticulum Ca2+ transporting 2)
- CNOT1 (CCR4-NOT transcription complex subunit 1)
- AP3B1 (adaptor related protein complex 3 subunit beta 1)
- ASPH (aspartate beta-hydroxylase)
- RAD51B (RAD51 paralog B)
- CANX (calnexin)
- DSG2 (desmoglein 2)
- TAS2R14 (taste 2 receptor member 14)
- MARCHF6 (membrane associated ring-CH-type finger 6)
- UFM1 (ubiquitin fold modifier 1)
- LGALS3 (galectin 3)
- SLC38A2 (solute carrier family 38 member 2)
- DENND1A (DENN domain containing 1A)
- NRXN3 (neurexin 3)
- GLG1 (golgi glycoprotein 1)
- HMGA1 (high mobility group AT-hook 1)
- DYRK1A (dual specificity tyrosine phosphorylation regulated kinase 1A)
- UBR5 (ubiquitin protein ligase E3 component n-recognin 5)
- UBE2H (ubiquitin conjugating enzyme E2 H)
- TUBB (tubulin beta class I)
- FRMD5 (FERM domain containing 5)
- PUM2 (pumilio RNA binding family member 2)
- ARHGAP32 (Rho GTPase activating protein 32)
- AP2B1 (adaptor related protein complex 2 subunit beta 1)
- MDM2 (MDM2 proto-oncogene)
- CD44 (CD44 molecule (IN blood group))
- ROCK2 (Rho associated coiled-coil containing protein kinase 2)
- MAP4K4 (mitogen-activated protein kinase kinase kinase kinase 4)
- ANKRD11 (ankyrin repeat domain 11)
- CCND1 (cyclin D1)
- SLCO1B3-SLCO1B7 (SLCO1B3-SLCO1B7 readthrough)
- RPS21 (ribosomal protein S21)
- SVIL (supervillin)
- FLNB (filamin B)
- HNRNPA2B1 (heterogeneous nuclear ribonucleoprotein A2/B1)
- NDRG1 (N-myc downstream regulated 1)
- PPIB (peptidylprolyl isomerase B)
- RPS15 (ribosomal protein S15)

Gene list: Canagliflozin (hemihydrate)_LS 180
Canagliflozin (hemihydrate) perturbation in LS 180 cell line (Tahoe Therapeutics)
